Organism: Mus musculus
Source: Enrichr library RNAseq Automatic GEO Signatures Mouse
Set type: genes differentially expressed between conditions of a GEO RNA-seq study

Up-regulated or higher (250):
Loxl4, Nfya, Zfp708, Glis3, Aspn, Tppp, H2bc8, H1f5, H2ac4, Wdr76, Cbx6, Tbc1d2b, Sh3rf3, Islr, Mcm4, Kat14, Pcolce, Eml1, Sema3b, Nucks1, Vasn, Gm6421, Hdgfl3, Mllt10, Mki67,
Med22, Napg, Id3, Slc71a2, Bambi, Gm12918, Hmgb2, Brd3, GM20721, H2bc3, Zc3h7b, Slf1, Mtmr11, Ccn3, Abi3bp, Mdc1, Sfrp2, H3f3a, Rnf150, Pcdhb17, H6pd, Incenp, Gltp, Clmp, Eif4ebp2,
Tnfaip8, Fen1, Vegfb, Ddx39b, Snai2, Obsl1, Ogn, Ppp2r1b, Rfwd3, Maml2, Luzp1, Taf6, Mphosph9, Atg4d, Pwwp3a, Ttyh3, Id2, Lpar1, Ccdc50, Ubn1, Desi2, Rad51ap1, Chmp6, Ppp1r3c, Pygo1,
Csf1, Apbb2, H1f3, Ppic, Aldh16a1, Acd, Capn7, Gas1, Uhmk1, Pmp22, Dpagt1, Rxra, Alg14, Dgcr2, Blmh, Ralb, Spc24, Atp1b1, Cdca7, Wdhd1, Ebf1, H2ac10, Chrdl1, Cldn19, Wscd2,
Zfp760, Boc, Smad6, Rai14, Usp12, Ccdc71, Pclaf, Gm45234, C2cd2, Pcdhb16, Ank3, H1f2, Arhgef12, Ephb3, Snai1, Cep170b, Postn, Npr3, Ada, Nkap, Smpd3, Arhgap28, Phka2, Gpkow, C4b,
Cep250, B3galnt2, Tle2, Epas1, H4c12, Gabpb2, Tmem184b, Ptn, Dis3l2, Lrrcc1, Gm13529, Tcf19, Syne3, Rspo3, Entpd4, Bicc1, Mrtfa, Pdgfra, Dnmt1, Hmcn1, Rpl29, Vcam1, 1110038F14Rik, Rspo2, Cdca7l,
Aqp1, Kif15, Gm7424, Anapc1, Alkbh5, Lig1, Zfp318, Mfap1a, Cbx1, Gm13237, Sspn, Cnot9, Rasl11a, Pitpnc1, Ephb6, Zfp521, Prps2, Gm45062, Pkig, Il11ra1, Wdsub1, Glrx, H1f4, H4c4, Sufu,
Nudt4, Hps4, H2ac13, Gamt, Nde1, Hdac7, Trps1, Omd, Zfp36l1, H3f3c, Id1, Itpkb, Clu, Amotl2, Inmt, Map2, Sec24c, Hvcn1, Seh1l, Fam43a, Ptbp3, Dse, Igfbp2, Lbp, H2bc7,
Pcdhb19, Uhrf1, Gpc6, Dzip1, Opa3, Ddah2, Pbx1, Gdf6, Ccn5, Cyp39a1, Agtr2, Socs4, Dpy19l1, Rpl36a-ps1, Myo6, Gas2, Atoh8, Wdr6, Eya4, Adgrl3, Pcdhb22, Wdr45b, Anpep, H2bc6, Nrn1,
P3h3, Col27a1, Aff3, Tlr2, Flrt1, Meox1, Medag, Fbln7, Kctd12, Josd1, Pcna, Thra, Marveld1, Dipk1b, Glis1, Gucd1, Setd2, Tmbim6, Ckap4, H4c6, Rbm7, Scube3, Col6a2, Nfix, Ercc6l

Down-regulated or lower (250):
Herc3 Perp Bcat1 Ifit1 Lhfpl2 Cd200r4 Pgk1-rs7 Gcnt4 Disp3 Bend4 Gm9732 Ca6 Il13ra1 B4galnt2 Pde10a H2-D1 Rell1 Sorbs1 Gask1b Fgf21 Myrfl Krt80 Ccdc81 Itgb3 Ccdc150
Fbln2 Tmem151a Acta1 Ly6g Map3k5 Nipal1 Vmn2r1 Scel P2ry10b Gfra1 Schip1 Ccn2 Gpr176 Cpa4 Abcc12 Limk2 Pvr Lvrn Crim1 Sgms2 Cdk6 Dynlt3 Rhox5 Apol9a Skil
Litaf Sema3d Ifit3 Psph Ftl1 Nnmt Gjb2 Plpp2 Oasl1 Macc1 Cth Prkn Prrg4 Plekha7 Abcb1a Gja1 Dnhd1 Ccdc88c Ctsl Actg2 Arid5a Tapbpl Aig1 9930111J21Rik2 B4galnt3
Gm14760 Fgl2 Dpysl3 Akt1s1 Itga8 Gadd45a Lurap1l Galnt18 Pdgfc Tnfsf15 Ttc39b Rgs22 Got1 Sh3bgrl2 Retreg1 Parvg Fam20a Tagln Bid Ifi44 Necap1 Lrp2 Coch Ly75 Rragd
Gm7335 Dock5 Lamb1 Tatdn2 Slc9a7 Ripk2 Usp53 Sfmbt2 Rbm20 Slc37a2 Akr1b7 Plp2rt Tmem40 Cdkl2 Clec5a Hspb1 Trpv2 Fzd6 Spink10 Rnf19b Plk2 Thsd4 Tpd52l1 Synj2 Ghitm
1110002E22Rik Slc20a1 Gvin-ps2 Igfbp7 Ero1a Synpo2 Ggct Hbegf Mmd Lrrc8d Snca Tinagl1 Map3k9 Mybph Hid1 Casp4 Oasl2 Sspo Nav3 Plcb4 Eps8 Itga6 Zfp462 Fam110c Atp2a3
Jup Asns Gars1 Vegfc Gm9755 Col4a1 Cpeb4 Vnn1 Churc1 GM17732 Cystm1 Galnt3 Col4a2 Map1b Akr1b8 Tnnt2 Steap1 Myom2 Plch1 Lpin3 Gpt2 1700009N14Rik Smarca5-ps Vldlr Malrd1
Efcab3 Hmox1 Adam19 Pfkp Asb5 Enpp5 Bhlhe40 Gcnt2 Tmem184a Serpinb6b 2200002D01Rik Chmp4c Spp1 Dusp3 Ifi27 Stbd1 Gm2606 Cpm Trp53i11 Tmem117 Ly6a Mtm1 Piwil2 Tiparp Wif1
Mgp Inhba Pcdh19 Adgb Myh11 Slc7a11 Vtcn1 9930111J21Rik1 Cyb5d2 Gm43064 Edil3 Gbp3 Clcn3 Gal3st2 Taf7l Nalcn C9orf72 Acot7 Usp18 Ttll11 Tnfsf18 Serpinb9b Tcim Synb Daam1
Arhgdib Tes Prdx6 Syk Specc1 Phkg1 Gsto1 Pmaip1 Ankrd1 Dync1i1 Sat1 Mical2 Pkp2 Rdh10 Fjx1 Wars1 Nat8l Edn1 Tll1 Akap12 Zbtb7b Nipal4 Acot2 Cyb5r1 Thbs2

Set: H3 Depletion Mild Global GSE84308 1
Study: GSE84308
